Hif1an Deficiency mouse GSE20335 sample 538
Mus musculus, Enrichr library Gene Perturbations from GEO

Study: GSE20335
Set type: genes differentially expressed after knockdown, knockout, mutation or overexpression of the named gene
Resource: http://www.ncbi.nlm.nih.gov/geo/

Up-regulated or higher (180):
Rps27a, Tomm6, P4ha2, Bex3, Nfix, Rpl7a, Hspg2, Cd99, Psmb3, Rps8, H2az1, Rpl38, Rpl31-ps12, Ripk3, Gapdh, Postn, Gsn, Rps24, Rpl8, Rplp1, Ckap4, Gm5805, LOC100503721, Dlk1, Rps29,
Efemp1, Capn2, Ptgr1, Rps7, Slc16a3, Rpl27, Pura, Rhob, Pkm, Sparc, Col1a2, Morf4l2, Hoxd13, Snrpd1, LOC100048552, Atp5f1b, Rpl21, Psmb4, Rack1, Rps21, Anp32b, Hsp90aa1, Rps28, Ncapg2, Lgals3,
Csde1, Mgp, Swi5, Olfml3, Tmem50a, Psmb7, Pgk1, Rpl17-ps10, Pcdh17, Rpl19, Psma7, Rps14, Htra1, Tshz1, Eif2s2, Vim, Txn1, Hdgf, Erdr1x, Atp5pf, Ptgr3, Rpl23a, Atp5po, Cdkn2b, Hint1,
Atp5f1a, Calr, Gm10268, Ndufa2, Eif3i, Prrx1, Eno1b, Rps3a1, Pfn2, Rpl11, Pabpn1, Ddit4, LOC100044627, Prdx1, Tceal9, S100a6, Rpl35a, Ankrd37, Gas1, Gclm, Mmp2, Rps18-ps6, Fbln5, Slc25a4, Calu,
Col1a1, Crabp2, Wnk1, Lox, Rpl32, P4hb, Pygb, Rpl35, Eif1, Ybx3, Dstn, Cd34, Hspa8, Vcam1, Tuba1a, Cst3, Cstb, Gm12191, Cxcl12, Cast, Gltp, Col5a2, Rpl34, Rpl31-ps17, Ldha,
Cyb5a, Cox6a1, Ywhae, Naxe, Rps10, Gfus, Gm16409, Rpl39, S100a11, Gm3150, Aldoa, Rplp0, Pabpc1, Actg1, Ccnb2, P4ha1, Cox4i1, Rpl37rt, Gm10269, Perp, H2-L, Rpl23, Lgals1, Ero1a, Pitx2,
Gm10335, Rplp2, Rpl4, Rps23, Col5a1, LOC630855, Tpi1, S100a4, Atp5mc3, Hnrnpa2b1, Pcbp1, Reep5, Rpl7, Gstp1, Nqo1, Rpl13, Cavin2, Snrpb, Eif5a, Rps15a, Kpna2, Ran, Rps4x, Tubb6, Snrpg,
Nme2, Rps6-ps4, Pcna, Oaz1, Bsg

Down-regulated or lower (420):
1110038B12Rik, 1110059E24Rik, 1810009A15Rik, 2410004B18Rik, 6430706D22Rik, Abracl, Acadm, Ackr3, Acta2, Adam9, Adgrg6, ADSS, Ahr, Aimp2, Ajuba, Akap12, Akr1b1, Amotl2, Ankrd1, Ankrd50, Anxa3, Apex1, Aqp1, Arfip1, Arhgap36,
Arl4c, Arl6ip1, Asah1, Asb4, Atg3, Atp5mk, Atp6ap1, Atp6v0b, Atp6v0c, Atp6v0d1, Atp6v0e, Avpi1, BC094435, Bccip, Bgn, Bicc1, Bmi1, Bud31, Bzw1, C1qbp, C4bp, Capza2, Cav1, Ccdc80, Ccn1,
Ccn2, Cct5, Cct6a, Cd24a, Cd81, Cdca5, Cdh11, Cdh2, Cdipt, Cdk4, Cdkn1c, Cfdp1, Chordc1, Chsy1, Ckb, Cks1b, Clns1a, Clptm1l, Cnih1, Cnksr3, Cnn2, Col18a1, Col2a1, Col6a1, Col6a2,
Commd4, Cox5a, Cox6b1, Cox7a2, Cox7a2l, Cpe, Crip2, Crlf1, Cse1l, Csrp2, Cstf2t, Cthrc1, Ctnnb1, Ctps1, Ctsz, Cttn, Cyp1b1, Dab2, Dazap2, Dcaf13, Ddah2, Ddb1, Ddx39b, Dis3, Dpysl3,
Dusp1, Dynlt1a, Edf1, Eef1e1, Efemp2, Efnb2, Eif3f, Eif3g, Eif4a2, Eif4b, Elovl5, Emb, Emc2, Emc3, Eps8, Erh, Errfi1, F3, F630007L15Rik, Fabp5, Fam107b, Fam98a, Fbl, Fbn2, Fcf1,
Fgf7, Foxg1, Fstl1, Fus, Fzd1, Gas5, Gask1b, Get3, Gja1, Gjb2, Glo1, Glrx5, Gm11847, Gm13363, Gm2710, GM3601, Gm4076, Gm6788, Gnai1, Gnai3, Gnl3, Golga7, Grb10, Gsto1, H19,
H2ax, H2bc22, H2bc4, Hacd1, Hbegf, Hif1a, Hmga2, Hmgb3, Hmgcs1, Hnrnpa1, Hnrnpc, Hnrnpdl, Hnrnpll, Hnrnpm, Hnrnpul1, Hoxb5os, Hoxb6, Hoxb8, Hoxb9, Hoxc4, Hoxc5, Hoxc8, Hsd17b12, Hspa1b, Hspb1,
Id1, Idi1, Ier2, Ier3, Ifitm3, Imp3, Igfbp2, Il1rl1, Il6st, Ilk, Impdh2, Irs1, Irx3, Ivns1abp, Jpt1, Jpt2, Lamp2, Lamtor1, Laptm4b, Lbr, Ldhb, LHFP, Litaf, LOC100505088, Lsm3,
Lsm4, Lxn, Ly6a, Ly6c1, Ly6e, Lyar, Mak16, Man2a1, Manf, Maoa, Map1lc3b, Mapk3, Marcks, Mcl1, Mcm7, Mcts1, Mdh2, Mettl9, Mfge8, Mfsd1, Morf4l1, Morf4l1-ps1, Mrpl12, Mrpl16, Mrpl23,
Mrps17, Mrps18b, Mrps6, Mt1, Mt2, Mtap, Myl9, Nae1, Ndnf, Ndufa7, Ndufb9, Neat1, Nedd4, Nhp2, Nme1, Myc, Nrep, Nt5dc2, Oaf, Oat, Ogn, Orc6, Osmr, Osr1, Pam,
Pawr, Pbdc1, Pcbd1, Pdcd5, Pfn1, Phf5a, Phlda1, Phldb2, Phpt1, Pin1, Plat, Plin2, Pno1, Polr2g, Polr2l, Pomp, Ppa1, Ppib, Ppid, Ppp2r1a, Ppp4c, Prdx2, Prim1, Pkd2, Prmt1,
Prnp, Prpsap1, Psenen, Psmc4, Psmd8, Pttg1, Qrich1, Rab11a, Rab5a, Ramac, Rap1b, Rars1, Rbbp7, Rbm45, Rbmxl1, Rbp1, Rbpj, Rcn3, Rfc3, Rfwd3, Rheb, Rhoq, Rida, Rnaset2b, Rnf7,
Rnps1, Romo1, Rpl13a, Rpl22l1, Rpl28, Rps19, Rps27l, Rras2, Rrm2, Rrs1, Rsl1d1, Rsl24d1, Rtn3, Sap18b, Sat1, Sdc1, Sdc2, Sema3a, Sema3c, Senp3, Septin11, Septin7, Serpinb6a, Sesn3, Sfrp2,
Sgk1, Spp1, Sgta, Sh3bgrl, Shcbp1, Shisa5, Slc29a1, Slc38a1, Slc38a4, Slc3a2, Snai2, Snhg1, Snhg6, Snhg8, Snrpa, Snrpa1, Snu13, Snx7, Acat2, Sox4, Spcs2, Spry1, Sqle, Srm, Srp14,
Srsf3, Stip1, Stx7, Sub1, Supt5, Syncrip, Tagln, Tank, Tars1, Tcp1, Tes, Tfrc, Tgfb1i1, Tgfbi, Tgfbr2, Tgm2, Thbs1, Timm10, Timp1, Tjp1, Tmed2, Tmem126a, Tmem147, Tmem165, Tmem176b,
Tmem98, Tmsb4x, Tmtc4, Tmx2, Tnfrsf12a, Tomm5, Tpm1, Tpm4, Tpp1, Trappc2l, Trim28, Trip6, Tsc22d1, Tsen34, Tsg101, Tspan3, Tspan4, Tubb5, Tusc3, Uba2, Ube2n, Uchl1, Ugdh, Ugp2, Uqcrc1,
Utp4, Vcl, Vgll3, Vmp1, Vps35, Washc5, Wdr43, Wdr46, Wdr6, Wdr74, Wdr82, Wls, Wsb1, Xpnpep1, Zc2hc1a, Zfas1, Zfp36l1, Zfp503, Zic1, Znhit6
